# TRIB1 knockdown 96h A375

Organism: Homo sapiens
Source: Enrichr library L1000 Kinase and GPCR Perturbations
Set type: genes differentially expressed after knockdown, knockout, mutation or overexpression of the named gene
Resource: https://clue.io/

Up-regulated or higher (300):
A4GNT, ACAP2, ACTL7B, ADAMTS12, ADAMTS6, ADCYAP1R1, ADRA1A, AKAP5, ANKRD12, AP3D1, ARHGEF38, ARL4D, ASIC3, ATXN3L, AVPR1A, B3GALT2, B3GALT5, B4GALT7, BEST2, BLZF1, BOK, BRME1, BTG4, BTN2A3P, BTRC,
C6orf47, CA7, CACNA1C, CACNA1E, CACNA1G, CATSPERB, CCDC70, CCDC92, CDADC1, CEP164, CEP250, CEP290, CEP41, CERNA1, CHRNA4, CLSPN, COL11A1, CPLANE2, CRAT, CRHR2, CRYBG2, CRYGA, CSDC2, CSF2, CSNK1G1,
CTIF, CYP2U1, DELE1, DENND6B, DHDDS, DIAPH2-AS1, DNAJC16, DOP1A, DPY19L1P1, DYM, EDA, EFNA2, EIF3F, EIF4A2, ELAC2, ELF2, ELK4, EML2, EPCAM, ESRRA, ETV2, EVI5, EXOG, FAM106A, FAM120A,
FBXO24, FETUB, FGF8, FICD, FN3K, FNDC8, FOXC2, FOXL1, GAS8-AS1, GCM1, GDF11, GFRA4, GHR, GIPR, GOLGA8G, GON4L, GPATCH4, GPR135, GPR68, GRIN2C, GRIP1, GRK4, GRM5, H4C7, HAND2,
HCG4, HPS6, HS3ST3B1, HYDIN, IDUA, IGFLR1, IGH, IGSF9B, IKBKE, IMPACT, INSL6, IST1, IZUMO4, JAK3, KCNC1, KDM4A, KHDRBS1, KIF26B, KLF17P1, KLHL20, KLHL22, KLHL35, KRTAP2-4, LARGE1, LCOR,
LHX5, LINC00574, LINC02249, LLPH, LOC284244, LOC400084, LRIT1, LRRN2, LY6G6E, MAGEL2, MAL, MAMLD1, MAPK1IP1L, MC3R, MCF2, MED22, MED31, MED9, MGC2889, MID2, MKRN7P, MLLT1, MLNR, MOGAT2, MRPL41,
MRPS18C, MTHFD2, MTSS2, MUSK, MYT1, NACA4P, NENF, NEU3, NEUROG3, NFATC4, NPBWR2, NPFF, NPPC, NR2E3, NRIP2, NTN3, OCM2, OPN1SW, OR10J1, OR7A10, OTOF, P2RY4, PACC1, PAK1, PARP3,
PAX1, PAX4, PAX8, PCDHA10, PCDHA2, PCDHA6, PCDHGA11, PCDHGB6, PDCD6, PDE12, PDE1B, PDGFB, PDHA2, PDPK1, PEX16, PGK2, PHF1, PHLPP2, PIAS1, PIAS4, PKD2L2, PLA2R1, PLAAT2, PLEKHG3, PLSCR2,
POM121L2, POU2F1, POU6F2, PPARD, PPBPP2, PPP6R2, PRDM10, PRDM11, PREX2, PRKG1, PRLH, PRLR, PRR14L, PVT1, PYGO1, RAB40A, RBM12B-AS1, RBMXL2, RGS7, RIMS1, RMC1, RNF122, RPA4, RPAIN, RPL10,
RPL37, RPL7, RPLP2, RPS19, RPS28, S1PR5, SACK1E, SARDH, SCAND2P, SCRT1, SEMA3D, SETDB1, SH3BP2, SH3TC2, SHANK1, SLC25A17, SLC25A42, SLC2A4, SLC34A1, SLC4A5, SLC7A4, SNTB2, SPATA1, SPG7, ST13,
STAM2, STAP2, STK10, SYNGR4, TAF5L, TAPBP, TAPT1, TAS2R14, TBC1D1, TBL1Y, TCEAL4, TCF20, TEP1, TEX13A, TJAP1, TMCO1, TMEM8B, TMUB2, TNR, TRAK1, TRPC4, TSSK2, TTBK2, TTC12, TTC21B,
UBAP2L, USP29, VENTXP1, VIPR2, VPS53, WNT1, WNT8B, WRNIP1, XCR1, ZBTB40, ZFYVE9, ZIC4, ZNF154, ZNF205-AS1, ZNF224, ZNF235, ZNF287, ZNF391, ZNF440, ZNF460, ZNF506, ZNF589, ZNF771, ZNF839, ZP2

Down-regulated or lower (300):
DCLRE1A, RPL19, TMEM242, PPP6R3, SAP30, MAPK8IP1, MTOR, HIPK3, MNAT1, LINC00328, CFAP70, PTPN11, ADGRE3, SFRP5, CDK5RAP2, DMP1, ILRUN, BTNL2, NUBP1, TRAP1, GP6, PES1, PIN4, AVL9, ARL3,
ANP32CP, LRAT, FRS2, GSN-AS1, MCMBP, CHM, AKAP8L, CYB561, KALRN, NDUFB6, SUMO4, FOXD2, ALDOAP2, ITGA2B, YES1, PTPN12, LRRC37BP1, CYP2F1, BRS3, RFX3, NUP88, EIF2B4, MPDU1, CDC14A, ANAPC1,
TRGV5, ELL, CBL, SCNN1G, RDH8, PCMT1, SMARCC1, OPRK1, GPR45, IER3, DNAJC9, METTL5, UCP3, CEACAM3, OR1F1, MRPL46, DBNDD1, IFT38, TRAV8-3, SLC19A1, ICAM4, STMN3, RPL32, POU6F1, SMC4,
KCNA3, GEMIN7, SGF29, PGRMC1, MTNAP1, RPLP0, ARIH2, KLK15, SNRNP200, HR, NPTXR, NEURL1, CHEK1, SLC4A1AP, RPS10, SSX3, TOP3A, AGFG1, NPY2R, PCDHB11, CCNB1, OTUD7B, RPA1, FOXN2, EIF4EBP1,
GP9, KIF25, RPL23A, GFRA2, H2BC11, RPS13, EEF1A1, ZNF197, ABCB11, SNX6, MC2R, TYMS, COPS8, PRKN, METTL16, SGSM2, PTPRU, ADAMTS8, RPS27, JPT2, KAT8, PSIP1, KRIT1, HTR5A, GAPDH,
EEF1G, NRF1, CDKN2D, SLC6A6, GJD2, HIRIP3, NUDT7, F2RL2, TMLHE, CRK, MRPS7, RPS4X, ACTG1, AURKA, PSMB8, TMEM238L, NFU1, FOXE3, DRD2, CRKL, KCNA4, PF4V1, TLE3, DPY19L1, E2F6,
CSTF1, RTF2, ARHGEF12, NR2F6, KLC1, EWSR1, MRPS34, ARR3, SSRP1, SEC14L3, CCDC170, CDK5R1, PTTG3P, PPP2CA, PPP2R2D, DHX38, NCOA2, PPIE, YY2, ZC3H13, ATMIN, RSU1, CNGB3, PSMD4, TUB,
NEK2, GTF2E2, CA5A, DR1, FAM66D, KLHL29, CLSTN1, OPRM1, PDE11A, NR1I3, CA5B, KDM4D, FEV, SSTR1, GNGT1, MPZ, MTA2, ELAVL2, PLA2G3, BORCS8, PDE3B, ANAPC15, JMJD6, GRK2, KANSL3,
CD44, NEU2, NR6A1, CHRNA10, NUDT21, BBIP1, PHF24, STAG1, BUD31, PARP1, PDLIM7, GCNT2, RPL41, CYTH3, WDR7, MRPL22, MRPL28, PPP1R7, UBE2C, CDC20, CCDC86, AOC2, PUF60, RARA, BAIAP3,
NUP188, PRPF6, KCNC2, ASIC2, CDK6, CASC3, ESR2, CPS1-IT1, DNAJC8, PPP2CB, SUPT6H, SNAPC3, SLC5A7, KCTD2, FGF23, CUL3, ALG12, CCL16, HDAC6, INCENP, RGSL1, LSM5, DSN1, PELP1, DTYMK,
CAT, SZRD1, PPP4R2, POU3F1, ATAD5, LHX2, PRAMEF10, TIMP1, DDX23, NUP85, PDS5A, CD8B, DEPDC1, ASMT, ABCG4, MED4, PCBP3, GP1BA, EDRF1, CCT8L2, GJA8, RANBP3, ZNF335, CCDC33, GATB,
MBTPS2, CLCN1, ADRA1D, CD2BP2, MRPS18B, TIAL1, H2BC13, DYNC1H1, CPNE6, LGALS14, RPS18, GABPA, ROM1, LANCL2, STEAP1B, FSHR, AP2A2, EBF2, COX11, KRT37, UQCRC1, CCNB2, ARPP19, STAMBP, CNOT1
